Organism: Homo sapiens
Source: Enrichr library LINCS L1000 Chem Pert
Set type: genes differentially expressed after treatment with a drug or compound
Resource: https://clue.io/

Up-regulated or higher (59):
- NEDD4L (NEDD4 like E3 ubiquitin protein ligase)
- CD81 (CD81 molecule)
- CRB1 (crumbs cell polarity complex component 1)
- GDI2 (GDP dissociation inhibitor 2)
- RASGRF1 (Ras protein specific guanine nucleotide releasing factor 1)
- ADA (adenosine deaminase)
- DSG2 (desmoglein 2)
- NFX1 (nuclear transcription factor, X-box binding 1)
- ANKRD12 (ankyrin repeat domain 12)
- GAPDH (glyceraldehyde-3-phosphate dehydrogenase)
- ASPH (aspartate beta-hydroxylase)
- ARHGEF7 (Rho guanine nucleotide exchange factor 7)
- PLK1 (polo like kinase 1)
- CD40 (CD40 molecule)
- CCL5 (C-C motif chemokine ligand 5)
- DCTN5 (dynactin subunit 5)
- ARFRP1 (ARF related protein 1)
- GGA2 (golgi associated, gamma adaptin ear containing, ARF binding protein 2)
- DHX38 (DEAH-box helicase 38)
- DPYSL4 (dihydropyrimidinase like 4)
- ARL4C (ARF like GTPase 4C)
- CA12 (carbonic anhydrase 12)
- BATF (basic leucine zipper ATF-like transcription factor)
- BIRC3 (baculoviral IAP repeat containing 3)
- ARL6IP4 (ARF like GTPase 6 interacting protein 4)
- CACTIN (cactin, spliceosome C complex subunit)
- NOTCH1 (notch receptor 1)
- CDK2 (cyclin dependent kinase 2)
- BAHD1 (bromo adjacent homology domain containing 1)
- HEMK1 (HemK methyltransferase 1, mitochondrial release factors N(5)-glutamine)
- NXT1 (nuclear transport factor 2 like export factor 1)
- SLC2A6 (solute carrier family 2 member 6)
- DAO (D-amino acid oxidase)
- BRAP (BRCA1 associated protein)
- ATP1A1 (ATPase Na+/K+ transporting subunit alpha 1)
- ALOX5AP (arachidonate 5-lipoxygenase activating protein)
- NTRK2 (neurotrophic receptor tyrosine kinase 2)
- CSHL1 (chorionic somatomammotropin hormone like 1)
- ATP6V0E1 (ATPase H+ transporting V0 subunit e1)
- ATXN7L1 (ataxin 7 like 1)
- SPEN (spen family transcriptional repressor)
- CLPX (caseinolytic mitochondrial matrix peptidase chaperone subunit X)
- NRF1 (nuclear respiratory factor 1)
- CDH2 (cadherin 2)
- EHD1 (EH domain containing 1)
- CASP10 (caspase 10)
- YJU2 (YJU2 splicing factor homolog)
- GRTP1 (growth hormone regulated TBC protein 1)
- BLOC1S1 (biogenesis of lysosomal organelles complex 1 subunit 1)
- ADGRB1 (adhesion G protein-coupled receptor B1)
- AP3S2 (adaptor related protein complex 3 subunit sigma 2)
- COL19A1 (collagen type XIX alpha 1 chain)
- NAXD (NAD(P)HX dehydratase)
- BMP7 (bone morphogenetic protein 7)
- BMP3 (bone morphogenetic protein 3)
- FOXG1 (forkhead box G1)
- EHMT1 (euchromatic histone lysine methyltransferase 1)
- PDIA5 (protein disulfide isomerase family A member 5)
- IFT81 (intraflagellar transport 81)

Down-regulated or lower (53):
- DDX28 (DEAD-box helicase 28)
- IFNA14 (interferon alpha 14)
- OXA1L (OXA1L mitochondrial inner membrane insertase)
- NENF (neudesin neurotrophic factor)
- ANKRD27 (ankyrin repeat domain 27)
- INPP5B (inositol polyphosphate-5-phosphatase B)
- SOX11 (SRY-box transcription factor 11)
- WSB2 (WD repeat and SOCS box containing 2)
- PHC1 (polyhomeotic homolog 1)
- CACNA1I (calcium voltage-gated channel subunit alpha1 I)
- TAF6 (TATA-box binding protein associated factor 6)
- PPFIBP2 (PPFIB scaffold protein 2)
- CDX1 (caudal type homeobox 1)
- ADSL (adenylosuccinate lyase)
- BBIP1 (BBSome interacting protein 1)
- APMAP (adipocyte plasma membrane associated protein)
- KCND2 (potassium voltage-gated channel subfamily D member 2)
- TRAM2 (translocation associated membrane protein 2)
- REEP4 (receptor accessory protein 4)
- CCND2 (cyclin D2)
- CXCR5 (C-X-C motif chemokine receptor 5)
- HUS1 (HUS1 checkpoint clamp component)
- ATP5F1D (ATP synthase F1 subunit delta)
- PRDM16 (PR/SET domain 16)
- PHKA1 (phosphorylase kinase regulatory subunit alpha 1)
- TLE1 (TLE family member 1, transcriptional corepressor)
- ATP5MJ (ATP synthase membrane subunit j)
- ZNHIT2 (zinc finger HIT-type containing 2)
- RREB1 (ras responsive element binding protein 1)
- NTRK2 (neurotrophic receptor tyrosine kinase 2)
- APBB2 (amyloid beta precursor protein binding family B member 2)
- NPEPL1 (aminopeptidase like 1)
- BNIP3 (BCL2 interacting protein 3)
- TEAD3 (TEA domain transcription factor 3)
- ZNF821 (zinc finger protein 821)
- SLC29A1 (solute carrier family 29 member 1 (Augustine blood group))
- NCAPD2 (non-SMC condensin I complex subunit D2)
- NPAS2 (neuronal PAS domain protein 2)
- PPIA (peptidylprolyl isomerase A)
- AASS (aminoadipate-semialdehyde synthase)
- MLEC (malectin)
- CDC16 (cell division cycle 16)
- RPA1 (replication protein A1)
- HNRNPR (heterogeneous nuclear ribonucleoprotein R)
- EDA2R (ectodysplasin A2 receptor)
- ITIH4 (inter-alpha-trypsin inhibitor heavy chain 4)
- ZNF83 (zinc finger protein 83)
- APOOL (apolipoprotein O like)
- WASHC3 (WASH complex subunit 3)
- DOCK6 (dedicator of cytokinesis 6)
- EID1 (EP300 interacting inhibitor of differentiation 1)
- AQP1 (aquaporin 1 (Colton blood group))
- WNT7A (Wnt family member 7A)

Set: CPC002 VCAP 24H-anafranil-10.0
